Organism: Homo sapiens
Source: Enrichr library LINCS L1000 Chem Pert Consensus Sigs
Set type: genes differentially expressed after treatment with a drug or compound
Resource: https://maayanlab.cloud/sigcom-lincs/#/Download

Up-regulated or higher (243):
MNDA, AHSA1, PLAUR, PHLDA1, SLC7A7, COL9A2, IL2RB, HMOX1, G6PD, CTH, CACYBP, TALDO1, STEAP1, TMEM109, RCN1, TGFBI, HSPA1A, DNAJB6, C1QA, CLGN, HSPH1, NRCAM, CES1, TSPYL5, PWWP3A,
CEBPB, ABHD4, RGS2, PPP1R3C, PGD, POPDC3, CSRP1, MT1M, DNAJB1, DDIT3, FTH1, DPAGT1, RAB29, KRT13, DNAJA1, GCLM, MSX1, CTNNBL1, EPHX1, CYP4F3, CSGALNACT1, F12, SCO2, PPP1R15A, NUDT9,
CTSA, RPIA, XCL1, SLC3A2, NR4A2, STIP1, IFI30, AZGP1, PIR, ATP1B3, SPRY2, CHAC1, HSPB1, GLRX2, AXL, CYBB, GADD45B, FZD10, UFD1, CKAP4, HSPA2, MAGEA3, MAGEA6, G0S2, AKR1B10,
SLC7A11, ADGRE5, LGR5, PLAAT1, S100A12, ADA2, SLC7A1, SERPINH1, CXCL12, ASNS, IFRD1, RND3, ARHGAP45, DHRS7, CHORDC1, FXYD5, ATF3, DDIT4, IFT27, IER2, ABCB6, TMEM268, NID1, TRIB3, CSRP2,
TGM2, STC1, RXRA, SLC5A6, CDH19, KRT19, GNG11, TBL1X, GLIPR1, TRIM16, MEIS2, MDK, ATP2A3, CRISPLD2, SLPI, EIF5A, TMEM158, S100P, FOSL1, TSPO, AKR1C2, FABP5, MSRB1, HSPA6, BCAS3,
ID1, SRSF7, NQO1, NOSIP, CDKN1A, NQO2, HSPA5, AMPD2, NETO2, AKR1B1, CD40, RTN1, GDF15, TXNRD1, ARL4A, PERP, JMJD6, CCDC86, DUSP1, ADM, MLPH, MCTP1, LAMP1, NR4A1, PLA1A,
HSPB8, MLLT11, NCDN, GGH, EGR1, TFPI2, KYNU, EMP3, STC2, GPX3, ZBTB38, NMRK1, HLA-DQA1, RAB5IF, NXF1, ANXA1, DUSP5, EIF5, TGFB1, SEL1L3, TGFA, ZIC1, POLR2I, HTATIP2, PLBD1,
IER5, ME1, ARC, CD38, CXCL8, LY6E, CHI3L1, SLCO1B3, NAMPT, DLX5, RBP1, ALDH3A1, TRA2B, SF1, BLVRB, FGF2, PODXL, ABCC1, PTX3, DNAJC2, FOLR1, CRISP3, CDA, APOC1, LGMN,
PCOLCE2, ANXA6, MET, PLAC8, PHLDA2, HSPA8, DUSP2, PLIN2, REEP1, ADAM23, CLU, PENK, CHMP4A, P3H2, BAG3, COL1A2, BEX3, TNFRSF12A, IFRD2, ZNF394, FOSB, SH3BGRL3, ATG101, DNAJB4, MT1F,
TXN, ID3, PLK2, PLPP2, FCN1, TSPYL2, SRGN, ROBO1, JUNB, FKBP11, FOS, KRT15, SQSTM1, INHBE, KLF2, SCG5, HSPE1, ZFP36

Down-regulated or lower (246):
A2M, ABCA1, ABI1, ACADM, ACTA2, ADAM10, ADAMTS5, ADO, AHR, AKTIP, ANKRA2, ANKRD46, AP2B1, APOD, APOLD1, AQP1, AREG, ARHGAP29, ARHGDIB, ARMCX2, ARPP19, ASB13, ATP5F1C, ATP6V1H, B3GNT2,
BACH1, BBOX1, BNIP3L, BTBD1, BTBD3, C1D, CA2, CAB39, CALHM2, CCL20, CCNA2, CCNE2, CCNG1, CCNG2, CD9, CD99, CDC123, CDKN1B, CEP170, CGRRF1, CHD9, CHSY1, CILP, CLDND1, COL10A1,
COL15A1, COL4A5, COMP, CPA3, CTSH, CXCL14, CYP26B1, DAAM1, DAPK1, DCK, DDHD2, DICER1, DIP2C, DPP8, DRAM1, DYNC1I2, EDEM3, ENPP2, ENPP4, EZR, F13A1, F2R, F2RL1, F3, FAP,
FBLN2, FBXW7, FOXO3, FPGS, FRMD4B, GAS1, GATA6, GMFB, GOLGA7, GPRC5B, GRAMD2B, GSN, HMGB3, HNMT, HOPX, HS3ST1, HS3ST2, HSD11B1, IDI1, IFNGR1, IL17RB, IL1A, IMPDH2, IRF6, ITGAV,
JAG1, KAT6A, KDSR, KLF6, KLF7, KLK5, LAMA3, LGALS4, LRIG1, LRRC40, LRRN3, MAF, MAN1A1, MAP3K8, MAP7, MATN2, MEX3C, MFAP5, MGP, MINDY3, MKNK1, MORC3, MRS2, MS4A1, MSMO1,
MXRA5, MYC, NAB1, NAT1, NEK7, NFIB, NFIL3, NFKBIA, NIPSNAP2, NR3C1, NUP85, OSBPL8, PANK3, PCK1, PCNA, PDCD10, PDHX, PGAM1, PJA2, PLEKHA1, PLEKHF2, PLK1, PLN, PTBP2, PTGER3,
PTGS1, RAB11FIP1, RAB4A, RAMP1, RAPGEF5, RARRES1, RASSF2, RBPJ, RCAN1, RDX, RELB, REV3L, RFC5, RFTN1, RGL1, RGS13, RIN2, RNASE1, RP2, RPP38, RPS5, RPS8, RTN2, RTP4, S100A14,
SACM1L, SACS, SASH1, SCGB1D2, SCGB2A2, SCRG1, SEC23A, SELENOP, SEMA6A, SEPHS1, SERPINA5, SERPINB5, SERPINF1, SLC31A2, SLC9A6, SMAD4, SNED1, SNRK, SNRPB, SNX5, SOX4, SP3, SPARC, SPARCL1, SPON1,
SPRR1B, ST6GALNAC5, STX7, STXBP3, SUGCT, SULF1, TAF1D, TASOR2, TBL1XR1, TCF12, TCF4, TFRC, TGFBR3, THAP12, THBS1, THBS2, TIMM9, TIMP3, TKTL1, TLR4, TM2D3, TMEM135, TMX4, TNFSF10, TRAPPC8,
TRIM22, TRPS1, TSPAN1, TSPAN3, TUT4, TXNIP, UBE2E1, UBR5, UFL1, VNN1, VPS35, VSNL1, WDR47, ZBTB16, ZBTB18, ZEB2, ZFP36L2, ZMAT3, ZNF22, ZNF43, ZNF451

Set: Auranofin
